HNF1A KO MOUSE GSE23040 CREEDSID GENE 2995 UP
Mus musculus (genes given as human orthologs), ChEA3 benchmark signatures

Content: genes that go up after a single transcription factor is knocked out, knocked down or overexpressed (GEO study)

Genes (190):
PLA2G5, ARG1, LTV1, ACTA1, ASNS, MXI1, HAMP, DAO, B4GALNT4, PSPH, DUSP6, CHIC1, FGA, PIR, NAP1L5, SLC2A5, APOA2, CYP51A1, TXNIP, NBEA, DIS3, IFT22, FGG, HSPA1A, SOCS3,
PPARG, ABCA1, IL18, PRSS12, CIRBP, PER2, ACAT2, GADD45G, RHOBTB3, RAB37, GOT1, GPR17, USP2, TFRC, CBLIF, DNAJB3P, GHRL, KCNJ13, PYCR1, FLVCR2, PROZ, BMP2, SLITRK6, ACOT12, FAR2,
ITIH3, EPDR1, GSTA1, LACTB2, SAA1, RND2, LGALSL, SLC19A3, MESP1, DDX56, MARS1, HPGDS, MTRR, B3GNT6, FAM3B, TC2N, RHOU, GPR151, FOXA1, PLEKHM3, SMPDL3B, SQLE, UBD, OASL, CRLF2,
CHAC1, PLA2G2A, GMPPB, TCF23, HSPA1B, RUNDC3B, CCL20, STEAP2, GNMT, MTARC1, FABP6, GC, ADAMTS15, TSPAN1, ALB, STEAP1, HDHD3, CTSH, ABHD3, MAT1A, OTOP3, HSPH1, GSR, PIPOX, GCNT3,
NIPAL2, ABCC3, SLC16A6, PSAT1, HS3ST1, NR1I3, GDPD2, MGAT4C, GAS2L3, GSTA4, AREG, ALDOC, MYCBPAP, PLEKHH1, ADSL, GSTM3, SLC25A12, SLC22A7, JDP2, ALDH4A1, HSD11B2, SAP30, FLRT2, HPD, ACER1,
PDIA2, ITIH4, ACSM5, MTHFD2, TVP23A, REG3G, TKFC, FAM13A, PMAIP1, CPN2, HSH2D, DDIT4, S100A14, RNASE1, MTM1, ANKRD37, HSD17B13, BLNK, NUPR1, DBP, APOC1, GDPD5, CD38, PROM1, IFT172,
RAB31, PON1, NRG4, NEAT1, DMP1, SLC5A8, CCL28, TGM2, PTK6, TNFRSF21, KCTD14, PAQR4, H2AC25, SLC7A5, ALAD, LPAR3, GCLC, HPX, PTPRG, CLDN2, CLDN8, NQO1, EGLN3, BBOX1, KIF11,
ATF5, EPHX1, TRIM17, PDK3, AGMAT, MYRFL, SLC30A10, NAMPT, PER1, CDKN3, BCAP29, PGAP1, SOWAHB, NUCB2, GPR108
